# AE-18-ZM98_0.1uM

Organism: Homo sapiens
Source: Harmonizome dataset NIBR DRUG-seq U2OS MoA Box Gene Expression Profiles
Set type: drug perturbation
Association: gene-drug perturbation associations by differential expression of gene following drug perturbation
Measurement: gene expression by RNA-seq

Dose=0.1uM, (4-(3,4-difluorophenyl)piperazin-1-yl)((4S,4aS,8aR)-2-((S)-3-(6-methoxypyridin-3-yl)-2-methylpropyl)decahydroisoquinolin-4-yl)methanone fumarate, Somatostatin srif1C (sst3) Antagonists targeting SSTR3 (Novartis, 9871544)

Increased expression (168):
COX8A, GAPDH, KRT17, EIF5AL1, TIMP1, SNRPB, RPL37A, TUFM, CLU, RPL18, RABAC1, RPS15, GALE, NDUFA9, VPS28, HSPB1, ROMO1, CST3, SEC61A1, MOGS, ATOX1, POLR2E, S100A2, GRN, GSDMD,
PTOV1, COX6B1, CALR, TMEM9, MFAP2, MLF2, ERGIC3, AP2S1, RPS5, NDUFA3, TMEM109, EIF6, TIMM17B, P4HB, UBE2C, RPL41, RPL35A, RPS19, MAP2K2, RPL18A, HSPBP1, MRPL52, TOMM40, NADSYN1, BOP1,
SLC38A10, NDUFB7, PDLIM4, SNRPA, TPM2, PDZD2, BCL7C, PRPF8, RPS27, HSD17B10, HDGF, SLC3A2, PTGES2, SSR4, PHPT1, FKBP4, SELENOM, PAFAH1B3, LMNA, MAP7D1, SLC52A2, EEF1A2, PCSK1N, NPDC1, RPL28,
ACAP1, RPL38, FUOM, UBL4A, MT1E, SCAMP3, TRAP1, GALK1, HMGA1, LOC112694756, UBA1, TAF6, MZT2B, OST4, CIB1, S100A9, MTLN, RNASEK, MVP, FASN, CTSD, C19orf33, SSNA1, BLVRB, S100A6,
MBOAT7, PIGT, ZYX, TMEM238, TUBB, WDR62, BRAT1, LGALS1, ZDHHC24, LGALS3BP, AURKAIP1, PPP4C, FUS, MICOS13, PELP1, RBM38, COMMD4, PIAS4, DNASE1, HYAL2, POLR2L, PRAF2, TRPC4AP, EPHB3, NAA10,
RPL39, FLNA, TMEM222, CCNI, ATP6V0B, MYDGF, CORO1B, YIF1A, CSNK2B, AXL, CCT7, NECTIN2, SCAND1, OTUB1, MRPL4, TMEM132A, SMIM29, NDUFA13, CD151, NUCB1, GAMT, FAAP20, OGFR, C1D, EIF3G,
EIF4EBP1, CDCA3, CDK11A, HAPLN3, SNRPD2, CD320, COX5B, IFIT5, ARL2, NAA38, PLPP2, FES, C1QL1, ZDHHC12, RPLP2, UBTF, LAMTOR1, CD81

Decreased expression (202):
PCLAF, RAB5IF, EID1, RXYLT1, RPL6, RPS4X, TPT1, RPS8, TCAIM, LDHB, LRRC37B, USP21, RPL23, GNAS, PGK1, TASOR2, GTF3A, TUBB6, TPD52, RPL9, PUM2, RRAD, EEF1A1, TAF9, MTPN,
MTCH1, ARHGEF10, TMSB4X, RPL3, ABCF1, CLCN3, GBE1, RRM2, MTHFD2, ARMC8, PEBP1, BZW1, VIM, RPL12, TYMS, GFM2, EI24, ATPAF1, SRPRB, FSTL1, SLC25A21, SDHAF3, ATP5PO, DENR, UBE2E3,
RAN, LDHA, GTF2A2, EIF4G2, PTS, AKT3, JAZF1, SERF1A, BEST1, RPS23, PNMA1, MAGED1, CALM1, RPS13, CNBP, FAM156B, SEC31A, RPS12, CCT6A, ZNF827, RAP1GDS1, FTH1, KIF5B, PYURF, HERPUD1,
SFT2D2, CAV1, CCDC50, PPP4R2, OSGIN2, FKBP1A, ZC3H15, CASP6, SRP14, RPL27A, COA4, CREB1, CDV3, PRAME, ACTL6A, CHCHD7, PFN2, RABEP1, SMIM12, NKX3-1, NLRP2B, ATP5PF, KRT15, PTPRK, DAZAP2,
RNF38, RNASE1, TMEM98, KTN1, GLO1, ACTR2, RPL17-C18orf32, TCEAL8, DUT, MRFAP1, RBFA, MRPL47, CARNMT1, DDIAS, UBE2D3, TMEM263, WIPI2, DCUN1D5, TIMM23, RPL5, WWC2, CLPTM1L, PPM1A, COTL1, TCEAL4,
CHMP1B, MED14, CSTF2, HMGB1, GNB1, TMPO, WRNIP1, ETAA1, TUBA1A, SRGAP2, KCNK1, PPP1CC, AMMECR1L, RPL10A, HBP1, ELP2, ZC3H7A, EPS15, CLIP4, VIRMA, FBXW7, PUDP, SKI, RPS6, TMED10,
NAP1L1, MAGEA1, POLR2D, SELENOH, CBX1, TAF7, PPM1B, CASC3, EIF3I, RNASE7, MAGEA12, RTN4, SMIM19, RPS17, SMYD2, SUZ12, RPS3A, GTF2B, PTCD3, ZNF518B, NFKBIA, PGRMC1, CHCHD4, LTAP1, SRSF8,
HNRNPF, PTGES3, NDUFS3, MRPL9, ARMC1, TMPRSS4, NDUFB3, PFDN1, TAF11, MBOAT2, ZNF704, PAPOLA, GTF2H2, ZFP90, RAB5A, PDXDC1, CTDSPL2, SF3B6, SUMO4, NSMCE4A, DENND3, CLNS1A, DYNLL1, CAPN2, MAN1A1,
YWHAZ, ZBED11

Link: https://pubchem.ncbi.nlm.nih.gov/compound/9871544
